# CRCGN009_HEPG2_24H:F10

Organism: Homo sapiens
Source: Harmonizome dataset Carcinogenome Chemical Perturbation Carcinogenicity Signatures
Set type: small molecule perturbation
Association: gene-small molecule perturbation associations by differential expression of gene following small molecule perturbation
Measurement: gene expression by L1000 assay

DMSO perturbation at 24 h in HEPG2 (Carcinogenome)

Increased expression (36):
- PPARG (peroxisome proliferator activated receptor gamma)
- MAP7 (microtubule associated protein 7)
- INPP4B (inositol polyphosphate-4-phosphatase type II B)
- CARMIL1 (capping protein regulator and myosin 1 linker 1)
- LAGE3 (L antigen family member 3)
- ABCC5 (ATP binding cassette subfamily C member 5)
- BZW2 (basic leucine zipper and W2 domains 2)
- DYNLT3 (dynein light chain Tctex-type 3)
- STK10 (serine/threonine kinase 10)
- ATP11B (ATPase phospholipid transporting 11B (putative))
- P4HTM (prolyl 4-hydroxylase, transmembrane)
- STIMATE (STIM activating enhancer)
- ADRB2 (adrenoceptor beta 2)
- C2CD2 (C2 calcium dependent domain containing 2)
- AMDHD2 (amidohydrolase domain containing 2)
- IKZF1 (IKAROS family zinc finger 1)
- CCL2 (C-C motif chemokine ligand 2)
- NFIL3 (nuclear factor, interleukin 3 regulated)
- TIAM1 (TIAM Rac1 associated GEF 1)
- BLMH (bleomycin hydrolase)
- PFKL (phosphofructokinase, liver type)
- NUDT9 (nudix hydrolase 9)
- IKBKE (inhibitor of nuclear factor kappa B kinase subunit epsilon)
- TPD52L2 (TPD52 like 2)
- JADE2 (jade family PHD finger 2)
- KIF20A (kinesin family member 20A)
- RXYLT1 (ribitol xylosyltransferase 1)
- CCNF (cyclin F)
- GPER1 (G protein-coupled estrogen receptor 1)
- CNNM3 (cyclin and CBS domain divalent metal cation transport mediator 3)
- CALML5 (calmodulin like 5)
- UBXN8 (UBX domain protein 8)
- SMARCD2 (SWI/SNF related BAF chromatin remodeling complex subunit D2)
- GSTZ1 (glutathione S-transferase zeta 1)
- MTG1 (mitochondrial ribosome associated GTPase 1)
- ZFP36 (ZFP36 zinc finger CCCH-type)

Decreased expression (21):
GNAS, IDH1, LDHD, VAT1, CD320, MRPS2, CNDP2, PCNA, KDM3A, THAP11, SLC35F2, PPP2R5E, LOC124907782, CAB39, DERA, OXA1L, SNX11, CASP7, PTPRK, YTHDF1, RAI14
